CPC007 A375 24H-ncgc00183412-01-10.0
Homo sapiens, Enrichr library LINCS L1000 Chem Pert

Set type: genes differentially expressed after treatment with a drug or compound
Resource: https://clue.io/

Up-regulated or higher (139):
- ZNRF4 (zinc and ring finger 4)
- MOCS2 (molybdenum cofactor synthesis 2)
- ZNF93 (zinc finger protein 93)
- NOSIP (nitric oxide synthase interacting protein)
- MAPRE3 (microtubule associated protein RP/EB family member 3)
- CELSR3 (cadherin EGF LAG seven-pass G-type receptor 3)
- ASAP2 (ArfGAP with SH3 domain, ankyrin repeat and PH domain 2)
- AAMDC (adipogenesis associated Mth938 domain containing)
- FTSJ1 (FtsJ RNA 2'-O-methyltransferase 1)
- ALDH3A2 (aldehyde dehydrogenase 3 family member A2)
- STXBP1 (syntaxin binding protein 1)
- GRIK1 (glutamate ionotropic receptor kainate type subunit 1)
- DNMT3L (DNA methyltransferase 3 like)
- MAIP1 (matrix AAA peptidase interacting protein 1)
- ATP5PD (ATP synthase peripheral stalk subunit d)
- BTF3P11 (basic transcription factor 3 pseudogene 11)
- DTX3 (deltex E3 ubiquitin ligase 3)
- CEP76 (centrosomal protein 76)
- NR1H2 (nuclear receptor subfamily 1 group H member 2)
- ENC1 (ectodermal-neural cortex 1)
- NSUN7 (NOP2/Sun RNA methyltransferase family member 7)
- GNL3L (G protein nucleolar 3 like)
- H2BC8 (H2B clustered histone 8)
- MAGOHB (mago homolog B, exon junction complex subunit)
- GREM2 (gremlin 2, DAN family BMP antagonist)
- GABRA3 (gamma-aminobutyric acid type A receptor subunit alpha3)
- IGFBP2 (insulin like growth factor binding protein 2)
- INF2 (inverted formin 2)
- SLC27A3 (solute carrier family 27 member 3)
- FAM163A (family with sequence similarity 163 member A)
- ELAVL2 (ELAV like RNA binding protein 2)
- ADCY2 (adenylate cyclase 2)
- TCERG1 (transcription elongation regulator 1)
- ZSCAN12 (zinc finger and SCAN domain containing 12)
- UBE2C (ubiquitin conjugating enzyme E2 C)
- IMPDH1 (inosine monophosphate dehydrogenase 1)
- NAP1L1 (nucleosome assembly protein 1 like 1)
- ZNF839 (zinc finger protein 839)
- ANP32A (acidic nuclear phosphoprotein 32 family member A)
- CDHR1 (cadherin related family member 1)
- CDK1 (cyclin dependent kinase 1)
- AFF1 (ALF transcription elongation factor 1)
- P4HA2 (prolyl 4-hydroxylase subunit alpha 2)
- ARL4A (ARF like GTPase 4A)
- C2CD5 (C2 calcium dependent domain containing 5)
- CAT (catalase)
- GRID2 (glutamate ionotropic receptor delta type subunit 2)
- CRTC1 (CREB regulated transcription coactivator 1)
- AKR1C2 (aldo-keto reductase family 1 member C2)
- SNCA (synuclein alpha)
- CMPK1 (cytidine/uridine monophosphate kinase 1)
- CCND1 (cyclin D1)
- CDK12 (cyclin dependent kinase 12)
- EFCAB11 (EF-hand calcium binding domain 11)
- DOCK9 (dedicator of cytokinesis 9)
- COIL (coilin)
- PRDM10 (PR/SET domain 10)
- ALDH1L1 (aldehyde dehydrogenase 1 family member L1)
- THAP11 (THAP domain containing 11)
- AP2S1 (adaptor related protein complex 2 subunit sigma 1)
- CEP72 (centrosomal protein 72)
- APOOL (apolipoprotein O like)
- CPA4 (carboxypeptidase A4)
- ZYX (zyxin)
- NCAPD2 (non-SMC condensin I complex subunit D2)
- HNRNPR (heterogeneous nuclear ribonucleoprotein R)
- ZRSR2 (zinc finger CCCH-type, RNA binding motif and serine/arginine rich 2)
- EPAS1 (endothelial PAS domain protein 1)
- IGFBP1 (insulin like growth factor binding protein 1)
- EDA (ectodysplasin A)
- SLC25A13 (solute carrier family 25 member 13)
- SMC1A (structural maintenance of chromosomes 1A)
- ABCA6 (ATP binding cassette subfamily A member 6)
- ATXN2L (ataxin 2 like)
- CHD7 (chromodomain helicase DNA binding protein 7)
- CPNE3 (copine 3)
- DARS1 (aspartyl-tRNA synthetase 1)
- CDKN2D (cyclin dependent kinase inhibitor 2D)
- ENTREP3 (endosomal transmembrane epsin interactor 3)
- DNAH9 (dynein axonemal heavy chain 9)
- FAM50B (family with sequence similarity 50 member B)
- C5 (complement C5)
- DYNC2LI1 (dynein cytoplasmic 2 light intermediate chain 1)
- JMJD7 (jumonji domain containing 7)
- PPP1CC (protein phosphatase 1 catalytic subunit gamma)
- JPT2 (Jupiter microtubule associated homolog 2)
- FOXRED2 (FAD dependent oxidoreductase domain containing 2)
- AKR1B1 (aldo-keto reductase family 1 member B)
- ZZEF1 (zinc finger ZZ-type and EF-hand domain containing 1)
- DAP (death associated protein)
- DOCK6 (dedicator of cytokinesis 6)
- PRDM16 (PR/SET domain 16)
- ATP6V0A1 (ATPase H+ transporting V0 subunit a1)
- DCAF10 (DDB1 and CUL4 associated factor 10)
- ZSCAN16 (zinc finger and SCAN domain containing 16)
- ZPBP (zona pellucida binding protein)
- ANKRD26 (ankyrin repeat domain 26)
- UBQLN2 (ubiquilin 2)
- HSD17B11 (hydroxysteroid 17-beta dehydrogenase 11)
- RGS9 (regulator of G protein signaling 9)
- DNM2 (dynamin 2)
- MARS1 (methionyl-tRNA synthetase 1)
- POLE2 (DNA polymerase epsilon 2, accessory subunit)
- HIC2 (HIC ZBTB transcriptional repressor 2)
- PRKAG2 (protein kinase AMP-activated non-catalytic subunit gamma 2)
- C1orf159 (chromosome 1 open reading frame 159)
- FBXO9 (F-box protein 9)
- FERRY3 (FERRY endosomal RAB5 effector complex subunit 3)
- ERLIN1 (ER lipid raft associated 1)
- MFNG (MFNG O-fucosylpeptide 3-beta-N-acetylglucosaminyltransferase)
- CDH3 (cadherin 3)
- MNAT1 (MNAT1 component of CDK activating kinase)
- CEP83 (centrosomal protein 83)
- EPOR (erythropoietin receptor)
- CAP2 (cyclase associated actin cytoskeleton regulatory protein 2)
- CPD (carboxypeptidase D)
- KDM3A (lysine demethylase 3A)
- GAPVD1 (GTPase activating protein and VPS9 domains 1)
- CBLL1 (Cbl proto-oncogene like 1)
- POLR1HASP (POLR1H antisense, pseudogene)
- NRG1 (neuregulin 1)
- ZNF84 (zinc finger protein 84)
- CCL25 (C-C motif chemokine ligand 25)
- APOE (apolipoprotein E)
- ALG12 (ALG12 alpha-1,6-mannosyltransferase)
- ZP2 (zona pellucida glycoprotein 2)
- ING1 (inhibitor of growth family member 1)
- ASRGL1 (asparaginase and isoaspartyl peptidase 1)
- OXA1L (OXA1L mitochondrial inner membrane insertase)
- NPTN (neuroplastin)
- TANC2 (tetratricopeptide repeat, ankyrin repeat and coiled-coil containing 2)
- DAPK1 (death associated protein kinase 1)
- PDIA6 (protein disulfide isomerase family A member 6)
- PPFIBP2 (PPFIB scaffold protein 2)
- TALDO1 (transaldolase 1)
- AKT1 (AKT serine/threonine kinase 1)
- CALD1 (caldesmon 1)
- ZNHIT1 (zinc finger HIT-type containing 1)
- DCPH1 (damage control phosphatase 1)

Down-regulated or lower (69):
- ACTR5 (actin related protein 5)
- ADGRE3 (adhesion G protein-coupled receptor E3)
- AHCYL2 (adenosylhomocysteinase like 2)
- ARHGAP33 (Rho GTPase activating protein 33)
- ARID1A (AT-rich interaction domain 1A)
- ASPH (aspartate beta-hydroxylase)
- ATF7IP (activating transcription factor 7 interacting protein)
- ATP6V0E1 (ATPase H+ transporting V0 subunit e1)
- BBS4 (Bardet-Biedl syndrome 4)
- BMP1 (bone morphogenetic protein 1)
- BNC2 (basonuclin zinc finger protein 2)
- C19orf53 (chromosome 19 open reading frame 53)
- CALML5 (calmodulin like 5)
- CCZ1 (CCZ1 vacuolar protein trafficking and biogenesis associated)
- CD93 (CD93 molecule)
- CHD3 (chromodomain helicase DNA binding protein 3)
- CHL1 (cell adhesion molecule L1 like)
- CHRNA4 (cholinergic receptor nicotinic alpha 4 subunit)
- CIZ1 (CDKN1A interacting zinc finger protein 1)
- CLDN11 (claudin 11)
- CLTA (clathrin light chain A)
- CNOT4 (CCR4-NOT transcription complex subunit 4)
- COMT (catechol-O-methyltransferase)
- COX5B (cytochrome c oxidase subunit 5B)
- CRB1 (crumbs cell polarity complex component 1)
- CTNND1 (catenin delta 1)
- CYP1A1 (cytochrome P450 family 1 subfamily A member 1)
- DENR (density regulated re-initiation and release factor)
- DFFB (DNA fragmentation factor subunit beta)
- DRD1 (dopamine receptor D1)
- DSN1 (DSN1 component of MIS12 kinetochore complex)
- ETF1 (eukaryotic translation termination factor 1)
- ETV5 (ETS variant transcription factor 5)
- FANCE (FA complementation group E)
- FBXO38 (F-box protein 38)
- FLJ11292
- FOXO3 (forkhead box O3)
- GJB5 (gap junction protein beta 5)
- GML (glycosylphosphatidylinositol anchored molecule like)
- GNAS (GNAS complex locus)
- GPATCH8 (G-patch domain containing 8)
- HBB (hemoglobin subunit beta)
- HLA-DRB6 (major histocompatibility complex, class II, DR beta 6 (pseudogene))
- HMGCS1 (3-hydroxy-3-methylglutaryl-CoA synthase 1)
- HOXB8 (homeobox B8)
- HOXD3 (homeobox D3)
- IKBKE (inhibitor of nuclear factor kappa B kinase subunit epsilon)
- KCND3 (potassium voltage-gated channel subfamily D member 3)
- MAN2B1 (mannosidase alpha class 2B member 1)
- MAPKAPK5 (MAPK activated protein kinase 5)
- NOC2L (NOC2 like nucleolar associated transcriptional repressor)
- NR2E3 (nuclear receptor subfamily 2 group E member 3)
- NRSN2 (neurensin 2)
- PIGB (phosphatidylinositol glycan anchor biosynthesis class B)
- PLXNB2 (plexin B2)
- POU4F3 (POU class 4 homeobox 3)
- PRDM2 (PR/SET domain 2)
- PTMA (prothymosin alpha)
- PTPRC (protein tyrosine phosphatase receptor type C)
- RADX (RPA1 related single stranded DNA binding protein, X-linked)
- RIOX1 (ribosomal oxygenase 1)
- RPAP1 (RNA polymerase II associated protein 1)
- RPL23AP7 (ribosomal protein L23a pseudogene 7)
- SLC37A4 (solute carrier family 37 member 4)
- STAT5B (signal transducer and activator of transcription 5B)
- STK25 (serine/threonine kinase 25)
- SYNRG (synergin gamma)
- TBC1D9 (TBC1 domain family member 9)
- TOP2A (DNA topoisomerase II alpha)
